# YL-61

Organism: Homo sapiens
Source: Enrichr library LINCS L1000 Chem Pert Consensus Sigs
Set type: genes differentially expressed after treatment with a drug or compound
Resource: https://maayanlab.cloud/sigcom-lincs/#/Download

Up-regulated or higher (243):
SLN, SVIL, RGCC, TUBB2A, CD59, PLIN1, ATP5MG, IER2, CYTL1, TFAP2C, LY75, PUS3, RLN1, NPR1, IL1R1, RNF125, GPC3, TMBIM1, GSTK1, PCK1, MAP3K1, MX1, TMPRSS3, TMSB15A, TKTL1,
FABP4, LPL, PLTP, MPC1, RIPK4, PKIA, SLC7A8, MB, FHL1, CPE, MSH2, MOSPD1, MIPEP, HEBP2, EIF5A, KLK8, AZGP1, PRDX2, CNN3, VTCN1, KLK10, NEDD9, GNAS, FCER1A, TAGLN2,
ACSL4, ITGA6, LITAF, PCOLCE2, CLEC3B, RRAGD, DLK1, CRYAB, CDKAL1, ADM, GNL3L, CKMT2, PELI1, F2RL1, TRMT13, BCAM, DLST, HSD17B12, CILP, CRISP3, NOSIP, B4GALT6, ALOX15B, DUSP11, GTF3A,
RBP4, GRWD1, TMEM204, COQ8A, RBM3, VPS28, ACADM, PMM2, DDX10, IMPA2, IFI44, TXNIP, SSR3, EIF2S3, COL15A1, ADGRL2, KRT14, ALDH1A3, JUNB, FOLR1, MYBL1, RRS1, IL6R, FNTA, CHRDL1,
MCTS1, CADM1, ACKR1, ELN, BEX4, MAP7, PEG10, ZBED5, ID1, CD36, CGA, ST14, MEOX1, FRZB, ARHGEF40, NFATC3, IFT57, GSTM3, TRAT1, RLN2, NRP1, GPSM2, TPRKB, GOLGA7, SEMA3A,
BPHL, GPX3, INA, PRIM2, MGLL, LAMP3, LMCD1, ADIPOQ, KLF5, ERAP1, ALDH1A1, TUFT1, APLP2, EGFL6, KRT19, GINS4, DHRS2, CHIT1, MDH1, CTSV, ZDHHC13, KLHL21, NKAPD1, ANGPT1, BMP7,
DEFB1, ACP6, VPS72, DLD, NEBL, THBS4, SFRP1, GAS1, LGALS3, TSPYL5, RAB11FIP1, CHEK1, FST, FRMD4B, PTHLH, SC5D, PCSK5, UGP2, G0S2, GALNT12, CD34, RPS17, CFAP298, GNG11, ZNF652,
GATM, NLRP2, ERGIC2, FDX1, TACSTD2, PDCD4, EMP1, IFI27, STATH, VWA5A, COMMD8, LDHB, TGFBR3, PRKACB, CASP2, ARG2, ZNF44, PTN, TRIM29, CSRP2, S100A6, KRT23, ZWILCH, INAVA, KRT15,
NR1H3, S100A10, MN1, TAF9B, ANXA1, PRSS21, KRT5, AREG, CLDN7, SLCO3A1, SCGB2A2, PHYH, BTG3, IL18, SERPINB2, MYBPC1, DPT, PPARG, DLX2, CRIP1, VWF, CFD, CXCL14, RASA4, FAM107A,
LEP, AQP3, CLU, MCL1, IFI6, ST18, ATF3, FABP5, AQP1, CRABP1, NMU, KLK11, ATAD2, CCNE2, PIP, UBE2G2, KCTD12, CHN1

Down-regulated or lower (248):
ETNPPL, CP, FGA, FGL2, TBC1D9B, FUT8, CH25H, RPRD2, TLR4, APOC1, ST8SIA1, KCNN2, KCNN3, LST1, BEX1, TFPI, ABCG2, MMP12, S100A9, TLE1, BAG2, HCK, STX1A, PLOD2, LPCAT1,
ENTPD1, SASH3, WSB2, MED13, BCHE, PHF2, NCOR2, PI3, PTPRD, SLC24A3, TMEM94, MAFB, C3, AHCYL1, COX6A1, MARCKS, ADAM22, TMEM131, U2SURP, TMEM176B, CXCL10, SEC14L1, ZNF580, JMJD6, ZNF706,
RGS4, MBOAT7, PRUNE2, FCER1G, SLCO2B1, LSR, KIF1A, ERBB2, MNDA, ADORA3, SYT17, ZFP36L1, S100A8, NUP85, ATG3, FPGS, FCGR2C, GRB2, TSPAN14, EGR3, LHPP, EDEM1, GRIA2, ENO2, SLC7A11,
RAMP1, HSPA6, MTA1, EXOC7, SLPI, RGS1, ARID4B, SORD, LY86, DIPK1A, HSPA1A, XYLT1, PCCB, NPY1R, IGFBP4, POU2AF1, LRP4, BLNK, TCTA, SAMSN1, MAP4K4, JPT1, LASP1, AHR, AMDHD2,
REG1A, LTF, SALL1, CD86, MS4A6A, CLIC4, FPR1, CTSL, CSF1R, FCGR3B, SERINC5, CD53, SUSD6, PLPP2, PLK2, MS4A4A, KCNMB1, ASCL1, C3AR1, TLK2, CXCL13, MET, PDE8B, DST, DYNC1H1,
ADAP2, MTDH, PRG2, CD14, PLPP3, VPREB1, ALOX5AP, CORO1C, LAPTM4B, SLC7A5, TGM2, MT2A, STEAP3, CERS6, HSD17B6, PGAM1, ADAMDEC1, SLC39A14, KIF5B, FGG, ASXL2, FN1, VAMP2, RXRA, SPEG,
ADGRL3, DOCK2, VEGFA, LILRA2, PWP1, BASP1, LAPTM5, S100P, SERPINA3, PLXNC1, CDKN1A, BAG3, TJP2, PTBP2, PLEKHA5, CTSB, SGPL1, PMP2, CD79A, ARG1, LILRB1, SDC3, GPR137B, IRF8, REEP1,
CYBB, PXMP2, LDB2, NARF, SLC2A5, FCGR2A, SLC6A1, LDLRAD4, RASSF4, ATP5PD, HP, IL2RB, S100A7, DNAJC12, RAB6B, PSAT1, FCGBP, GPI, SCPEP1, AIM2, CHST15, IFI30, ITGB2, SEL1L3, ADCY1,
NRIP1, ARHGDIB, NRXN1, SRGN, STOM, DEFA4, FGB, CTSH, CCL4, CHD3, C1QA, CTSG, LAT2, PTK2, GBP1, KCND3, REEP5, CEP170, LY96, PON2, C1QB, SLC75A1, CFB, MICAL2, CDC42EP4,
TYMP, ITPRID2, MARCKSL1, RGS10, PAMR1, GCLM, MATN2, HMOX1, HAMP, PFN2, TGFBR2, CXCL9, CX3CR1, DRAM1, AGT, AIF1, BID, CYP1B1, SERPINA1, COL6A3, GADD45G, LEF1, CORO1A
